Gene set: QPCT
Species: Homo sapiens
Database: Enrichr library LINCS L1000 CRISPR KO Consensus Sigs
Set type: genes differentially expressed after knockdown, knockout, mutation or overexpression of the named gene
Resource: https://maayanlab.cloud/sigcom-lincs/#/Download

Up-regulated or higher (244):
ABAT, ABHD3, ACSL5, ACTA1, AGR2, AGT, AKAP7, ALDH5A1, ANKRD11, ANKRD28, ANXA3, AP1AR, APOLD1, ARAP2, ARID4B, ARL6IP1, ARMC1, ARPP19, ASXL1, ATP1A2, ATP1B3, AZIN1, BIRC2, CA2, CA8,
CANT1, CAPZA2, CCN2, CCND2, CCNE2, CD200, CD58, CD69, CD99, CDO1, CHMP1B, CHORDC1, CHPT1, CHST7, CKB, CKS2, CLDN4, CLDND1, CLEC11A, COMP, COQ8A, CPT1A, CST3, CTNNA1, CTNNA2,
CTSK, CTSZ, CXCL11, CXCL13, CXCL3, DCK, DCPH1, DERA, DLC1, DNAJA1, DNAJB6, DNAJC15, DNTT, DSP, DUSP14, E2F5, ECM1, EIF1AY, ELF1, ELL2, ELOC, ELP1, EMP1, ENPP2, ERBIN,
ESR1, ESRP1, F13A1, FAM111A, FAM169A, FCGRT, FGFR3, FILIP1L, FKBP11, FMO5, FOXG1, FZD5, G0S2, G3BP1, GABARAPL2, GATA3, GCH1, GEM, GFAP, GGH, GLUD2, GLUL, GNAS, GPR37, GPR88,
GRAMD2B, HACD1, HAS2, HBD, HIGD1A, HPGD, HSPA4L, HSPB1, HSPE1, IARS2, ITGA6, ITM2C, KDM3A, KIF14, KLHL41, KPNA2, LACTB2, LAMC2, LEF1, LGALS4, LGR5, LRRC15, MAN2A1, MANSC1, MAP1LC3B,
MAP7, ME2, MERTK, MET, MEX3C, MMP1, MMP12, MMP9, MNAT1, MOB4, MPZL2, MSX1, MYB, MYBPC1, MYL2, NEDD4, NEDD9, NEK7, NRBF2, NT5E, OLFML2B, OSBPL2, OXSR1, P2RY14, PAM,
PAWR, PCDH9, PCLAF, PCNA, PDCD10, PDE4DIP, PERP, PGGHG, PKP2, PLEKHF2, PLIN2, PLPP1, PMAIP1, PPBP, PPP1R12A, PPP2R5E, PRELID3B, PSG5, PTBP3, PTER, PTPRK, PTTG1IP, PUF60, PWP1, QPCT,
RAB5A, RAMP1, RAPGEF4, RBM7, RCAN1, REV3L, RHOB, RNPS1, ROCK1, RPS4Y1, RSRP1, RUBCNL, S100P, SALL1, SCGB2A1, SDC2, SELENOP, SELL, SERPINI1, SGPP1, SH3BGR, SH3YL1, SIAH2, SIPA1L1, SIRT3,
SLBP, SLC16A1, SLC19A2, SLC2A3, SLC30A1, SLC38A2, SLCO4A1, SLK, SMAD7, SMAGP, SNX7, SOD2, SOX17, SPEN, SPINK1, SPRY1, STK32B, SULF1, SYBU, TAC1, TACC1, TAF4, TESC, TGIF1, TIMP3,
TLK2, TMEM230, TMEM70, TMF1, TNNT1, TOB1, TPBG, TSPAN13, TTN, TYMS, UAP1, VDAC1, VPS4B, WEE1, WWP1, YEATS4, YWHAE, ZNF107, ZNF165

Down-regulated or lower (240):
HEATR1 TPCN1 AHNAK2 UTP14A AHNAK NNMT NETO2 FOLR1 NDNF PRSS21 CD300A PLAC8 KRT7 PROM1 LAT2 PARP2 TBC1D9 RPS17 ALDH1A3 NAV2 MLPH GPX3 FASN AKR1B1 NR2F2
CTSW SLCO3A1 SLC43A3 CIAPIN1 UCP2 INA NR2F1 MGLL LRP2 WNT5A CD27 ADGRG6 SFTPA2 PEG10 BNC2 NEFH TMEM164 LPL QDPR SRM TMEM45A STC1 PNMA8A SCGB2A2 GDPD5
IKBKE LIMCH1 LGALS1 CDH6 L1CAM FAM13A ARL4C ANOS1 SDC1 MAL VTCN1 SERPINB6 DEFB1 AKR7A2 SFRP1 CX3CR1 IRAK1 MAP4K4 PDLIM3 PTGIS SH3BP4 NCKAP1L FRY BAMBI TRIB2
GABRE VIM SLC2A9 LCN2 SEL1L3 LPCAT1 RET SFTPD DDX42 HOXC6 CCR2 RUNX1 REEP1 STMN2 HOXA5 ZIC1 ABCA3 SLPI NUPR1 FCN3 EMP3 TSLIG3A SLC34A2 FABP4 EPHX1
RARRES1 ANXA1 LY86 CRYAB FMO2 SUSD4 KRT17 PSMB9 PAPSS2 IGFBP4 PRPH NVL KLK11 DEGS1 RASL11B ETFB BMP6 GPD1L GPNMB DUOX1 BST2 SPINK2 SYNM TMSB15A THBD
GPRC5C CYBA KLK8 ST6GAL1 FOSB TXNDC9 CPA4 MEF2C NUP93 TKTL1 FADS1 FBL RPL10 ICAM2 ASS1 CHST1 ABLIM1 SFTPC AQP1 CUTA COPG1 SUPV3L1 SLC3A1 SYNE2 PARP1
SNAP25 DHRS9 UCHL1 MSRB2 NKX3-1 PLAAT4 DMBT1 C3 PTX3 AQP3 NRP1 PCGF2 NAV3 ARHGAP29 NKG7 CES1 CST6 PLAAT3 RGS4 TACSTD2 CHST15 CTBP2 SSR4 HOPX NTS
GATAD2A ADCY9 IGFBP2 CHRDL1 BPIFA1 TYROBP RTN1 ADGRG1 MGP PDZK1IP1 CD93 MSN CPS1 LST1 APOC2 SCG2 CLGN CRABP1 KAZN NMU RNF167 PIP TRIM29 SV2B EHD2
ADAMTS1 KLK10 DNAJC7 MX2 GSTP1 G6PD TFAP2C DAP TNFSF10 XPO7 AKR7A3 FMO1 ENTPD4 FRZB BASP1 PDZRN3 EIF5A C7 WWC1 DCXR CASP2 CSTA BCL11A SLC39A8 PRKACB
CYP4B1 ADGRL2 PRAME LAS1L TNS3 IMP4 LAMP5 OLFM1 NMNAT2 NEFM MAFB DDX10 AP3M2 GALNT14 NPR1
